ARID3B
Homo sapiens, Harmonizome dataset CM4AI KOLF21J CRISPRi Gene Perturbation Atlas

AT rich interactive domain 3B (BRIGHT-like). This gene encodes a member of the ARID (AT-rich interaction domain) family of DNA-binding proteins. The encoded protein is homologous with two proteins that bind to the retinoblastoma gene product, and also with the mouse Bright and Drosophila dead ringer proteins. A pseudogene on chromosome 1p31 exists for this gene. Members of the ARID family have roles in embryonic patterning, cell lineage gene regulation, cell cycle control, transcriptional regulation and possibly in chromatin structure modification. [provided by RefSeq, Jul 2008] (NCBI Entrez Gene Database, 10620)

Set type: gene perturbation
Association: gene-gene perturbation associations by differential expression of gene A following perturbation of gene B
Measurement: gene expression by RNA-seq

Increased expression (234):
HRH1, TSGA13, ZNF467, HES5, UNC13D, NCF1, UPB1, DRICH1, CLEC19A, NRAP, OR2AG1, CD209, CYP2E1, RSPH6A, CD6, LILRA2, DNAJC5B, MAP3K7CL, ROBO4, ADGRE1, IGFL4, IGFL2, ASPDH, PLIN1, CDKN2B,
KCNJ5, DSG3, MUC1, LCN15, CRX, TTLL2, LRRIQ4, NPIPA3, WNT8A, LRRC61, MUC20, ZAP70, C9orf152, C1orf146, GNAT3, PAX8, ADH1A, NUGGC, ARSF, SLC39A2, C11orf87, TRPV3, TRPV5, OXTR, ABCG5,
HMX3, SRL, DRC5, IRAG2, CES4A, ALDOB, AVPR1A, SCEL, PLN, SPRR2A, FMO3, PKD2L1, SLC2A2, RTL9, CALHM5, TAFA3, ZC3H11C, LINC02268, DEFB109B, LOC124902436, ACP7, SMIM31, TMEM272, CFAP276, SEPTIN12,
MPIG6B, CYP2C9, ABCC11, XKR3, S1PR1, OR2AT4, VSX2, NXPE1, IRF8, CACNA1G, PTPRD, GGT5, TBX20, KLHL35, IL5, SLC45A2, RNF113B, DYNLRB2, KL, SDR16C5, SYT15, STYX, WDR93, IL16, TAS1R1,
SLC12A3, LECT2, SLCO1B3, CRHR1, DYTN, PAG1, DMRT3, SERPIND1, GSTA1, PRH2, DNAJC22, GPR61, ALOX15B, NCR3, PLGLB2, MSTN, CD177, CBFA2T3, LRRC74A, INTS12, SMIM17, C18orf63, C2CD4A, CGB7, AGXT2,
APOC4, CPA5, F2RL3, PLA1A, ADAM2, IL9R, FGR, TAPBPL, KLHL1, EFCAB9, AMH, RBFOX1, EFCC1, ABCD4, GHRH, WFDC11, ITGAX, TMEM184A, GPR78, TMEM255A, ZPBP, SLC36A2, FAM9C, NWD2, GPAT2,
CHRNA10, SERTM1, RTP3, BHLHA15, LRRC24, NMUR2, DCST2, VPREB3, CLEC2A, RHAG, MEIS2, ARHGAP40, GRAP2, LMX1A, C22orf31, GREM1, ADAM20, SLC25A34, TAS2R43, DRC1, IL33, TAS2R46, SLC38A7, ATXN7L1, GNPTAB,
DCAF12L1, FAM186B, NOX3, CLTRN, LSMEM1, MGAT4C, CCDC180, KIAA1958, MICOS10, NDRG2, PIGG, ANAPC10, FGFBP3, GRIK2, SH3RF2, MACIR, CEP20, TPTE2, ZNF324B, ANKS4B, AQP1, SHISA9, CFD, IGFBP4, CLEC2L,
TMSB4X, KPNA7, PCYT1B, EIF4EBP1, VEPH1, COL10A1, PUS1, CXorf58, FLYWCH1, GTF2E1, TAMM41, TNIK, HNRNPK, ZNF562, ZNF616, ADCY3, DGAT1, CHML, ESD, SPINK5, ANO7, TRIB2, GNG5, GNAZ, COPE,
POLR3G, N4BP1, JMJD6, ADARB2, WAPL, GLDN, ZBTB24, MRPS35, PTPN1

Decreased expression (102):
KRABD3, ARID3B, PTX3, LRRC56, TAL2, CA7, RGPD6, PHYHIPL, ACOT12, ARHGEF25, PNMA5, SCIN, DCST1, POMC, AKR1D1, H3C14, ODAPH, GPR34, TFF3, NHLH1, CD70, TUBA4A, ESR1, GZMM, HCN2,
LDHAL6A, CD48, KCTD4, TEX12, KCTD19, DCLK2, PIH1D2, PLEKHN1, NMT1, SV2C, NACAD, KLK5, LRRC36, ART4, PYY, ZMYM2, HNMT, TMEM38A, CHRNA4, DCUN1D1, TLK1, CATSPERQ, BCAR1, ZNF664-RFLNA, ADGRG2,
SEMA3G, FGF4, BCL9L, TMEM121B, ZNF660-ZNF197, ASIP, DHX37, DERL2, SNX25, BMERB1, ARHGEF19, STK31, TSHZ3, USP45, COL16A1, KLHL26, SYNPO2L, BLOC1S3, ABHD17C, YY1, ANKRD27, HTR1A, TFPI, UBL4A, HLA-DRB1,
TMEM63B, PLD2, TESK2, PI4K2B, MARCHF9, APBB3, PZP, SOX21, CCDC73, CPQ, PTPRG, ALOX12B, SCN2A, ATAD3C, CHCHD5, DIDO1, SHANK2, LMCD1, TMEM108, LTN1, ACKR4, NPC2, APIP, INAFM2, SSH3,
NDNF, DEPTOR
